Organism: Homo sapiens
Source: Enrichr library LINCS L1000 Chem Pert Consensus Sigs
Set type: genes differentially expressed after treatment with a drug or compound
Resource: https://maayanlab.cloud/sigcom-lincs/#/Download

Up-regulated or higher (235):
ABHD4, AGA, AGR2, ALDH6A1, ALG5, ANXA6, APOD, ARCN1, ARF4, ARFGAP3, ARHGEF2, ARL1, ARMCX1, ARMCX2, ARMCX3, ASNS, ASPH, ASS1, ATF4, ATF6, BCAT1, BET1, CALU, CANX, CAPN6,
CBS, CCNB1IP1, CCPG1, CD55, CDK2AP2, CEACAM6, CEBPB, CEBPG, CEMIP, CFB, CHAC1, CKAP4, COG5, COPA, CREB3L1, CREB3L2, CRELD2, CSGALNACT2, CSTA, CTBS, CTH, CXCL12, CYP1B1, CYP4F3, CYP51A1,
DDIT3, DDIT4, DEPTOR, DERL2, DHCR7, DNAJB9, DNAJC10, DNAJC12, DNAJC3, EDEM1, EHF, EIF1AY, EIF2AK3, EIF2S2, EIF4EBP1, EIF5, ERP29, ERP44, FBN2, FICD, FKBP11, FKBP14, FNDC3A, FZD2, G0S2,
GDF15, GFPT1, GMPPA, GNE, GOLPH3L, GOLT1B, GORASP2, GOT1, GRB10, GTPBP2, HAX1, HDLBP, HERPUD1, HMGCS1, HMOX1, HSD17B7, HSP90B1, HSPA13, HSPA5, HSPA9, HYOU1, IBTK, IFITM1, IFRD1, IL1A,
INHBA, INHBE, INSIG1, ISG20, KDELR2, KDELR3, KDM5D, KLF2, LARP6, LCN2, LMAN1, LMO4, LONP1, LOX, LTF, MAGED2, MAGT1, MANF, MAP1LC3B, MCFD2, MID1IP1, MIS12, MKNK2, MLPH, MOCOS,
MSMO1, MTHFD2, MUC5B, MYDGF, NANS, NFE2L1, NFIL3, NMRK1, NPIPA1, NUCB2, NUPR1, OGT, OLFM4, OLFML3, PAN2, PCK2, PDE4DIP, PDIA3, PDIA4, PDIA5, PDIA6, PGM3, PHGDH, PJA2, PPIB,
PPP1R15A, PRDX4, PRNP, PRR4, PSAT1, PSPH, PTX3, PYCR1, RABAC1, RPL10, RPS4Y1, RPS6KA2, RRBP1, RSL24D1, S100P, SARAF, SCD, SDF2L1, SEC23B, SEC24D, SEC31A, SEC61A1, SEC61B, SEC62, SEC63,
SEL1L, SEL1L3, SERP1, SERPINB2, SH3YL1, SHMT2, SLC1A4, SLC1A5, SLC2A10, SLC31A1, SLC33A1, SLC35B1, SLC38A1, SLC38A2, SLC39A14, SLC3A2, SLC7A1, SLC7A11, SLC7A5, SPATS2L, SPCS3, SQLE, SRPRA, SRPRB, SSR1,
SSR3, SSR4, STC2, STT3A, SUCO, TBL1X, TBL2, TCEA1, TCN1, THBS2, TMED10, TMED2, TMED7, TMEM214, TMEM267, TMEM268, TMEM39A, TMEM41B, TNC, TNFAIP6, TNFRSF10B, TRAM1, TRIB3, TSC22D3, TXNDC15,
UAP1, UFM1, UGDH, USO1, VEGFA, WIPI1, XBP1, XPOT, ZCCHC8, ZHX2

Down-regulated or lower (245):
CDK2 TBX3 LMNB1 ID2 BAZ1A THAP12 TK1 GALNT11 CDC25A MAGEA6 PMEL ANXA4 COL4A5 MTF2 GJA1 GAL BMP2 CLEC2B IGSF3 GSTM3 GTSE1 TMEM14A AFP TACC3 MAGEA3
APOA2 SNRPB SOX4 NEK2 HSPA1A NAT1 CAVIN1 MTCL1 MAF ATP6V1D NELL2 ELK3 UTP3 PSTPIP2 PRAME NR2F1 JUP CCL8 TGFB1 POLR2L F2R RGS2 KRT17 IMPA2 MFHAS1
IVL PLIN2 C7 PVALB TUBB4B F2RL1 NLRP2 TUBB6 GCH1 TUBB2A ALB RAB40B MAP7 RAB11A GMPR FAM162A FASTKD5 CSRP2 TGFBR3 KLK7 CCNA2 ASCL1 RIPK4 KLF10 PPIF
MYBL2 COL4A6 PFKP MARCKSL1 SLC6A8 CXADR DNAJA1 MYLK GAS2L1 HES1 SNRNP25 FDXR SNTB2 RPS6KA1 KPNA2 MYBL1 ADA CCNF MAGEA1 SELENOW GATA2 SELENOP TYRP1 CD9 CPB1
TUBA1A SGK1 MAGEA12 MITF PNMA8A GNAL CLTB TAGLN2 RHOC MYB HSD17B2 MAD2L1 RFC5 AURKA HEPH BTG3 BIRC5 GMNN SOCS3 CAV1 STUB1 TMEM158 TAX1BP3 CHERP PBX3
MEX3D EGLN1 MAGEC2 APLP2 HMGCS2 CCN1 KLK8 HMGN3 CDK1 CGA EED FABP5 TMEM70 TBXA2R CXCL10 HLA-DRB1 CA9 HOXB6 DSG1 HOPX LYPLA2 HSPA8 ATP1B3 YTHDF2 ANPEP
ID1 CAPZB TUBB3 MXRA7 BTG2 TM4SF1 ALDH1A2 BEX3 CA2 GEMIN6 WEE1 HBZ ADARB1 PPP2R1B GEM LMNA HELLS TMEM164 LIN28A DHX9 CCND3 SDC4 ADGRE1 LBH CKS2
DHRS11 ACTN4 UBE2S EGLN3 SESN1 NTS CTSZ RFC3 CEMIP2 IGF2BP3 POLR2H CDC7 LAMA5 DLK1 CCL2 HOXC6 ADM CLP1 MCM4 NFKBIA UCP2 SFRP1 CTSV JPT1 SINHCAF
ID3 MAP7D1 POLR2A AGRN CYP26B1 LAPTM4B JAG2 JUNB WT1 COMMD8 POLR3K KIF20A DCK MCM10 DCT CKB TRIP13 KLK5 SNX10 PODXL MMD ASF1B KRT8 FANCI CDC42
FGFR3 TRIM28 CLNS1A PFKL PRKAR2B DNTTIP2 SLC26A2 ABCC4 SYNGR2 LIMS1 BTBD3 HDAC1 ARHGDIB FEN1 GBP2 BUB1 PWP2 A2M IARS2 DLGAP5

Gene list: Cyclosporin-A
